Organism: Homo sapiens
Source: Harmonizome dataset Carcinogenome Chemical Perturbation Carcinogenicity Signatures
Set type: small molecule perturbation
Association: gene-small molecule perturbation associations by differential expression of gene following small molecule perturbation
Measurement: gene expression by L1000 assay

Increased expression (1000):
PTPN6, H2BC21, MSRA, CXCR4, H2BC12, TIMP2, INPP1, TENT4A, ABHD4, SLC27A3, UBE2L6, CEBPZ, BPHL, MCOLN1, NMU, GPC1, PMAIP1, TSEN2, GAA, PPARG, PRKX, BLCAP, GHR, MMP2, ATP11B,
DYRK3, ANO10, SOX2, PPP1R13B, THAP10, PLA2G4A, GADD45A, CDC45, HTRA1, TSC22D3, CDPF1, TESK1, ZFP36, NOTCH1, TRAPPC6A, IFNAR1, LRPAP1, SMIM40, GFOD1, ARL4C, SH3BP5, KHDC4, TLR3, CEBPD, LRP10,
PLP2, FUT1, PTK2B, FAM246A, PSMB10, TERT, SOCS2, LYN, TSPAN12, SGCB, OXCT1, MUC1, CIAO3, TRIM13, CAPN1, MLLT11, PIK3CA, H1-2, SPATA7, PRCP, IPO13, FLT4, RTL8A, FGFR2, CCRL2,
CTSD, RAB11FIP2, HEMK2, XPNPEP3, TRHDE, IGFBP3, NSDHL, TRAP1, CHAC1, IL1B, ECHDC3, ARHGEF12, ADGRG1, LSR, TFAP2A, ELAC1, MEST, FZD1, NVL, PRKAG2, STK10, ECM1, IL10RB, DDR1, GBA3,
HEBP1, HLX, CRIPT, EPN2, P4HA2, YPEL5, TCEA2, DECR1, POLH, LPAR2, HSPB1, GINS4, SQOR, SCIN, H2AC19, SHB, GADD45B, H2BC9, THSD4, GRN, KCNJ2, GPR85, MYLIP, BAMBI, MMP24OS,
COL4A1, FOS, EPAS1, BZW2, TGFB3, ZNF362, L2HGDH, CYB561, PTPN14, IFT22, PCK1, SCRN3, NFKBIE, ATP6V1B1, UNC13A, ST18, UGT1A8, MAGI2, ARNT2, H2BC5, CD52, CPSF4, ENPEP, PRR15L, TAF13,
SLC2A11, LDOC1, C5AR2, SLCO3A1, LRAT, CYP4B1, BCAP31, AOC1, ST3GAL5, DFFA, STARD8, RGCC, AMOTL2, H2AC6, RAB13, ATP6V1F, ITGAE, RDH5, DRAP1, LGMN, HAO2, ETS1, FABP2, PPIE, XRCC2,
RNF44, EVI2B, PLCH2, HUNK, PTPRB, THEMIS2, H2AC25, CD5L, ITGA1, ZKSCAN4, PBX1, FJX1, EMX2, DUSP14, UCP1, HPCAL1, ZNF623, PBLD, PERP, USP53, CHST4, F8, IQGAP1, CRIM1, ZFR2,
TEX11, NR1H2, HPSE, FBXL12, ICAM5, CD9, APOBR, GPR18, DDX42, RIPK1, PSME3IP1, DGKA, TRIM38, RASAL2, CTNND1, TMEM156, OSER1, AP3M2, BTK, DUSP4, RBM8A, ADGRF1, MSH3, ADI1, RPS6KA2,
FLT1, SLFN12, TXNL4B, KL, NRP1, MBTD1, PROZ, PGRMC1, PTK2, H2AJ, GRAMD1C, CCDC85B, DPH2, RIPPLY2-CYB5R4, LRRC19, ECH1, SLC5A12, CDC42EP3, F11R, DACH1, ADIRF, KLHL27, TBPL1, EXT1, CREG1,
ZNF394, CA4, THNSL1, KIAA0319, LAPTM4A, GPR65, LOXL1, MCCC1, ALDH3A2, MAPK9, FCN3, ZNF322, ADAM2, ACYP2, RAC2, HDGFL3, ATG12, TMEM212, OLR1, ZBED8, TNIP1, VSX1, TP53I3, JCAD, DNAJB9,
PEDS1, PLOD3, RBFOX2, EGR1, ARID5B, CYP26A1, BRINP1, SLC17A5, ABLIM3, ETFDH, SLC4A8, SLC3A1, DBF4B, CCDC144A, DMTF1, BFSP1, FGF5, SALL2, YIPF4, MBD5, CLCA4, NGRN, NDUFAF7, ZNF155, CYCS,
TEP1, CNGB3, SDC1, COG7, ACTL8, CLIC5, ALAS1, TIMM50, PTGS2, H2BC3, ADAMTSL2, MPC2, PIGT, VPS28, BACE1, METTL2A, FAM234B, CNTNAP3B, S100A13, ABHD6, DNASE1L1, TWIST1, CDK5R1, UPB1, AIG1,
CAMSAP2, SKIL, RNF2, CYP39A1, H2BC17, MAP2K5, ZNF467, FAT4, DYNLT3, ANKRD46, BUB1B, BORCS8, TYROBP, P4HTM, ZBTB3, SBDS, SRD5A1, LAMA5, SLC6A8, TPBG, SLC7A7, GAS6, DGKE, EMCN, THSD1,
PRMT8, UBE2H, GRM8, NHERF2, IMPG1, LOC124900193, SPIN2A, CFLAR, NPTX2, NABP1, KLHL2, VEZT, PDE5A, DBT, TRIM46, FAABTP, RUSC2, MYF5, GSTA1, IFT74, GBX2, NPHP1, RBKS, CGRRF1, ABHD5,
MILR1, TUBB6, MYCT1, FAM131B, CIRSR, ZBP1, PTPRF, NMRK1, CDH6, PELI1, CETN3, TUFT1, SCD5, NME8, ABCG1, AIRIM, MEFV, SEC22A, NUAK2, CD1D, SLC22A4, ALDH7A1, RPS6KA6, ACSBG1, SEPTIN4,
FOXJ3, CUBN, JAG2, H2AC7, PKD2L2, ZBED2, SPRYD7, DIRAS2, LRRK1, FCN2, SNX7, CDH12, POC1B-GALNT4, BTBD8, TDP2, MTMR1, CAV2, ZNF248, LY6H, PGAP4, ARHGEF9, TMEM109, IFT70A, MECR, CD44,
OTUD7B, SLC16A4, KIAA0408, SLC17A1, COLEC10, FOSL1, KIR3DL1, MSR1, LRRC49, PCYOX1, WDR5B, RBMS2, GJB5, VAV3, PFKFB3, SLC5A4, MTM1, CYP2J2, SLC6A3, GEMIN8, LPAR3, KANK3, DNAJC28, CSGALNACT2, CLEC5A,
ALDOB, ADGRD2, ANGPTL3, G6PC2, GUCA2B, ATF3, NEU2, ACKR3, RAPGEFL1, CYSLTR1, NUCB1, NCF2, HOXC13, PHAF1, CYP2C8, CCDC92, UST, OR12D2, H2BC4, TEX13A, CLIC2, TDRD3, HSF2BP, FSCN2, PRSS23,
GSTZ1, TPMT, UBE2Q1, RND3, MMRN2, TSPAN3, TCEANC2, KIAA0930, ZDHHC11B, SPTLC3, SPTBN2, DDX25, ANO2, CYTIP, IMPACT, TSKU, H1-5, ADAMTS8, FCHO1, ENTPD2, ERMAP, ADAM9, PLEKHA2, CRABP2, CLK3,
BPI, HBP1, TBC1D22B, PCLO, PRRG4, SNX13, RAI14, GTF2H3, FRK, FPR3, GTF2A1, RIPK4, ADAM30, ARHGAP8, HSPBAP1, GNGT1, TNFAIP8L2-SCNM1, ANKEF1, SCARB1, LOC122526780, NCF1, HHLA2, COL7A1, ZNF75D, SDHA,
N4BP3, RNF170, TBX5, ACOT13, TNFRSF10D, KIAA0040, TRIM11, TBXA2R, CHST1, CAMK2N1, GABRE, PXDN, RIDA, SLC15A3, EID1, CDKL3, FBN2, PLEKHA1, CKMT1A, KIR2DL5A, KIRREL1, FOLR3, HSD11B2, PHACTR4, OTULINL,
OGDH, IVNS1ABP, SCN4A, PRKCQ, NIPAL3, MMP8, ZNF749, ATF7, GNG11, AP1S1, EGLN3, ROBO3, HCK, EMSY, CLCN1, NMBR, GABRB1, ADH1B, ITSN1, IMPG2, CPT2, FZD6, GPR87, SLC13A1, TCN2,
ZNF239, TENM3, ALK, SLCO4C1, KCNAB3, WRNIP1, MBNL2, NPHS1, SCAI, FCGR3B, KLHL1, TMEM120B, GLCE, AGER, NDST3, DCUN1D2, EXPH5, MYCL, ZNF492, ZBTB43, MSANTD3-TMEFF1, ZNF157, SEMA3D, KIR3DL2, PCDHA9,
CUX2, FAIM, PIK3R3, SEMA3A, CCL2, ARL15, PCDH8, C3AR1, TEX14, HMGN5, DNAJB4, PCDH17, CACNA2D1, GMFG, HAGH, RNF146, CAMK1D, RGS1, XCL1, ACKR5, ZNF395, COL4A6, B3GALT1, PAFAH2, EDN1,
GPR45, COMMD10, ZSCAN9, DNMT3A, PI4K2A, ST14, MMP24, NOPCHAP1, SLC15A1, MUC2, GNAT2, EVI2A, POU4F2, EML1, TAS2R9, NLGN1, CEACAM8, ZNF440, NAT8, BCAR3, PGAP1, MAMLD1, NRXN3, CALCRL, CNPY4,
RBM48, SLC19A3, PLXNA3, FOXD2, MAFF, CCDC121, SPINT1, BAX, CDX2, CRYZL1, EMP1, IFT38, CD200R1, IFT54, TACSTD2, PAQR5, IFNA6, SPI1, HTR2C, RPAP2, HERC6, GRAPL, R3HCC1L, TES, FKBP4,
ERCC5, KRCC1, PRTN3, PLGLB2, POU2F3, CD160, KIR3DL3, SFRP5, TIGD6, ZNF74, ELOB, SUN1, RGPD1, ITM2C, PTHLH, TOR1A, NDST4, HEG1, RAPGEF4, EYA1, ZBTB6, CRMP1, ADAMTS20, ST6GALNAC5, ADRA1B,
EFR3B, TNFRSF11B, PTPRK, CDH22, GUK1, S100A14, NSUN3, EXD3, DKK2, PLK3, ZNF136, ARMCX4, RPGRIP1L, SUPT4H1, ZNF816, PECR, TRIM49B, UBTD1, F2RL2, CTDSPL, BEX4, CASP1, CRIP2, ZIC3, ZNF250,
PPP1R2C, DUSP11, KLRF1, TFDP2, ZNF254, EML2, TRIM56, ARHGAP32, SRI, ZNF710, H4C15, TRMT1L, LOC124904395, RALYL, MYL9, TMEM254, KCNJ5, GABRB2, SCARF1, AKAP5, TUBGCP5, OSBPL1A, TUBAL3, NALF1, NOTCH4,
H1-4, SMAD6, MEIS2, CAV1, ZNF14, ERC2, MT-ND5, ZNF235, TPPP, CTBP2, BTBD7, IL26, ZIC4, SNX15, NCAPD2, IKBKB, GATC, TRDMT1, SLC1A3, ZHX3, RANBP17, CYP4A11, OR7C1, NACA2, FRMD4A,
CELSR1, DGUOK, VWA5A, CCDC106, TBC1D2, SEC14L4, MCF2L2, SVEP1, C2CD2L, SRGN, UGT1A10, SPACA1, PRSS16, SCAPER, FAM204A, FAM149B1, PSG2, ZNG1A, SLC4A5, CXXC4, LINC02854, HLA-E, ARMCX5-GPRASP2, ZNF79, PLEKHH3,
SYK, TEX12, GNAI1, DYRK4, CAPN11, MECOM, IER5, NHLH2, VEGFA, S100A8, PCDHGA8, RBM41, AP4E1, PTPRS, RB1, GPR153, EXOSC5, RLN2, RAD21L1, PTPRC, MED18, RTL8C, MTCH1, TRIM58, CPM,
CCDC28A, MN1, CELSR2, TMEM40, MSLN, MYOF, NTF3, AXL, CES2, SLC7A10, SLC10A3, NECAP1, RAI2, MS4A4A, SCPEP1, GTPBP10, DOP1A, EHHADH, DCTN6, MICAL1, RSL1D1, PFKM, PLPBP, BHMT, ZIM3,
ADM, RNF103-CHMP3, AMELY, ZNF611, GRM3, PLEKHO2, DGKB, OR2C1, DOCK3, TAS2R10, WNT8B, RNF186, CIAO2B, MS4A3, ABHD18, SOX18, LGALS12, COL21A1, PLA2G12A, UBE2W, MSTN, MMAB, MTHFD2L, ESM1, DTX4,
GNAL, FRMD4B, IL7R, PIGF, ELL2, TMEM144, JAG1, CADM1, STARD5, TEK, SEPTIN10, KITLG, DAB2, AFF4, ASPA, TPM2, TUSC3, NT5E, ZNF500, ADRA1A, EFNA1, PACSIN1, TNFRSF11A, VSIG4, CYP11B2,
DUOX1, CNKSR3, PCDH12, QTMAN, PTCD2, ZNF3, AUTS2, ZNF154, MGAM, BAG3, MS4A12, SLC17A4, BLZF1, TRPM3, ST7L, UTF1, SPANXA1, SDC3, MGAT4C, ZNF35, CHD7, CCDC198, EDN2, CYTH2, SH3BGRL,
SIX3, SEMA3E, MAN2B1, GTF2F2, DSE, TNFSF18, MACO1, ARAP3, CASP10, HADH, FKRP, PRDM1, EMC3, ACE, FBXL6, SMURF1, BDKRB1, CDHR5, SLC17A3, GABARAPL1, MYH15, LPAR1, CASS4, ISYNA1, DAPP1,
HINFP, TBX1, UFD1, RPS6KA5, RAB21, TUBA4A, CROT, BEST2, FDX1, POPDC3, BBS10, DNAI4, FIS1, BTN2A1, PTPN4, PSMB9, NMT2, SH3D19, PCDHGA11, LILRB4, KNL1, SIRT5, TNFSF15, AKAP9, AGPAT2,
ZNF385D, HIGD1B, DLG5, PTGS1, POLD4, BAALC, KCNH1, CPLX2, ACADL, RNLS, GP9, MOG, SRPRA, GPR162, FRMPD4, BMP5, MMP1, SREK1IP1, CDK18, FMNL1, NOL3, RIOK3, WNT11, GNAT1, SLC14A1

Decreased expression (560):
UBE3C, MYC, ARFIP2, MELK, DNM1L, LBR, PSMG1, CEBPA, TIMM9, AMDHD2, IARS2, POLE2, GLOD4, PLK1, THAP11, ZDHHC6, SUV39H1, CLTC, TCERG1, PPP2R3C, NUP85, SACM1L, MRPL12, C2CD5, CASC3,
CASP3, PYCR1, CCNA2, TATDN2, SLC25A13, PUF60, TXLNA, INTS3, RPS4Y1, PLEKHJ1, ST6GALNAC2, UGDH, TRAPPC3, MAP3K4, CDK7, AARS1, ANKRD10, LOC124907782, NFKBIA, ACOT9, TCTN1, CDC20, ABL1, SLC35F2, CNDP2,
TOP2A, G3BP1, YTHDF1, ZBTB35, MRPS2, KEAP1, TRIB3, HMGCS1, DHX29, BCL7B, RAP1GAP, ERBB2, ETFB, NPLOC4, PIP4K2B, USP22, BDH1, NLRP2B, ANXA7, KLHL21, IFRD2, MACF1, BLVRA, CDK4, LPGAT1,
SLC7A5, PCM1, GOLPH3, MAPK1IP1L, DAZAP1, ZNF146, GALE, ASCC3, CDK6, RNF220, EPB41L2, SLC2A6, TXNRD1, ENOPH1, KIF14, RBM14-RBM4, TLCD3A, HERPUD1, IBTK, HMGA2, DSG2, STUB1, GNAS, ERO1A, GTF2E2,
SMC4, XPO1, POLR2I, RRP1B, TRAK2, SLC43A1, TESC, KLHDC2, GMPPA, PDF, ALG6, IDE, RPS6KC1, TWF2, CENPT, CD58, USP1, AKAP8, MRPS17, ABCE1, ERAL1, SSUH2, DDX54, IGF2BP2, BNIP3,
PCYT2, TBC1D3G, C5, RPP38, BLMH, BAHCC1, LSM6, CCNB2, FBXO7, SDAD1, NSMF, TBC1D4, ABCF3, CARM1, DLGAP5, GTPBP6, RSAD1, KIF13B, PDS5A, CNOT7, MARCKSL1, MCRS1, HMGCR, ANKRD27, NPC1,
EBNA1BP2, DNAJB2, LRRC59, VGLL4, TLE1, VPS51, SERPINA3, HMOX1, SNF8, HDAC1, RIOX1, KIF2C, EDC4, GALK1, GDF15, PFAS, CHI3L2, VAPA, JMJD6, CCNB1, TPM1, GOLGA3, TIMM13, PNKP, MAPK6,
CEBPG, CKAP5, CDKN1B, CASP7, U2SURP, WDR12, INTS13, SF3A2, ASPSCR1, NOLC1, LRRC20, BIRC2, AATF, LASP1, FAT1, NELFB, XPOT, EAPP, SPOP, SERPINF1, CLASRP, ASPM, SLC17A9, DNAAF2, DAG1,
RBM6, EPS15, MOGAT2, UBP1, MGA, DCP2, CCDC86, MYLK, ATP7B, SNX11, POLA1, KIF18B, OCEL1, PLS1, PUM1, CWC25, LMNB1, TOMM70, ZMPSTE24, SUZ12, SRRD, ZBTB24, AURKA, RTRAF, RAB8A,
CTSH, DENR, ELAVL1, CDC25B, PAFAH1B3, SCCPDH, TBCB, MRPS35, LOC128031832, GOLT1B, MAT2A, DNAJB1, CYTH1, MED16, PYGL, SLC22A3, YARS1, PRPSAP1, PPP2R5E, NARS1, RNF126, TRIM28, LYPLA1, MID1IP1, AHSG,
PGLS, SLC25A10, SLC19A2, GPATCH8, DHRS7, FKBP3, FAM222B, GARS1, HEATR1, GTF2A2, SLC35A1, LSM2, SATB1, ECD, VAT1, UTP18, PACSIN2, GEMIN2, PRMT3, MRPL46, PLCXD1, ILK, SCAF8, CHERP, SERPIND1,
MYO18A, RAI1, CDKN2A, ERBB3, SEC23A, CCNF, MRPS27, HEATR3, JTB, NUDC, APOA2, TMEM123, NCK1, SPAG4, TRPC4AP, TMPO, NISCH, MPZL1, COG2, ZNF443, CENPE, NUP43, CTDSP1, TRAPPC8, MRPS7,
KIF11, SERPINC1, RBBP4, MTHFD2, ZZZ3, SLC75A1, CRLF1, SPHK1, UTP20, WDR18, DHX15, SLC25A46, IGFBP1, GMDS, SCAMP4, ARHGAP1, PRPF39, RDH11, NUP133, ZNF586, NUTF2, HMG20B, NAA15, RBM15, MSL1,
AFG3L2, ZBTB25, RPL36AL, ATP5MC1, UBA2, MAP3K1, MAP2K2, SIAH2, BAG2, EXOSC9, MEAF6, GSTM5, GPC3, PGAM4, SMAP1, ANKRD17, PTOV1, CBFB, SQSTM1, ARGLU1, ZBED1, DNMT3B, FHL2, TOP2B, PHF10,
GPX4, AXIN1, ZNHIT6, PRRC1, LPP, RELB, PTPN12, COL9A2, EIF3B, RNPEPL1, ARL6IP4, TFB2M, KDM3B, PSMD3, RAB4A, NCAPH, JPT1, CLTA, COPB1, CCT3, LRRC47, SEC23IP, EPRS1, MXRA8, ZNF672,
SLC27A5, CTCF, ITIH2, SHFL, UCK2, NDC80, PHB1, PDCD5, TBL1X, ASF1B, CNNM3, CLDN15, PTBP1, CDK12, SARS2, USP14, PUM2, FAM193A, TMEM97, SMG5, ANKRD40, MED24, SEC16A, BATF, COCH,
CNPY3, GRWD1, IGF2R, FGB, ATP1B1, SNRNP40, RGN, IPO7, STK26, PHF11, SEPHS2, LARP4, PTP4A2, RFC2, SRSF2, ODAM, NENF, UBE2S, SNRPF, SRP54, ECSIT, DEK, SLC6A14, SMIM10L1, NANOS3,
PSMG2, PSMB3, FGA, GMPS, TUBG1, STARD3, ACBD3, IQGAP2, SKIC2, DUS1L, AGL, SOAT2, TSLIG3A, RAB22A, LTN1, SPTAN1, MIS18BP1, RPS6KA3, MAEA, KPNB1, GET1, UPK3A, SSBP3, PYROXD1, HDAC2,
NUP88, XAB2, UCKL1, HACD2, KDM5D, PRUNE1, SLC4A2, ABCA6, BNIP3L, DXO, FGL1, CNTRL, NDUFC1, PIGH, HAS2, ETNK1, TMEM147, EGLN2, ENTPD6, ATF4, CDK2AP1, RRP12, PUS7, EIF4EBP1, SAA4,
PIK3R1, MFHAS1, YKT6, NPM3, MBNL3, SCRN1, TUFM, ABCB8, PITPNB, AAR2, EEIG1, NPIPB5, RCC1L, PRPF38B, TRAF4, BTBD2, CCT6A, ENDOG, CAB39, MEN1, MAP4, CHMP7, CEPT1, LIPC, HNRNPA2B1,
ADAM10, TMEM11, RBM12, UGT2B28, RAB7A, TMEM135, LTF, VKORC1, ANGPTL8, CNN1, PNN, ACTG1, ZNF106, ZNF428, ZMIZ1, RIOX2, NSMCE4A, PPP2R2A, R3HCC1, ATP9B, CALCOCO2, PTGES3, BMAL2, MPHOSPH9, WBP1L,
YWHAH, PRKDC, UTP6, CHKA, HLA-DRB4, EPHX3, ATAD2, ZC3H11B, NEK2, KDELR2, ZNF593, CLIC4, NOD1, PSME3, DEPDC1, UCHL5, MCMBP, GALNT2, NR2F6, SHCBP1, COA3, FN3KRP, IMPDH1, ARHGAP17, FAM216A,
PRB2, ELF2, TNFRSF1A, CNOT9, MRPL37, ACBD4, NOC3L, PSMC6, C1S, ELF5

Set: CRCGN012_HEPG2_24H:C21
mitoxantrone 5.0 um perturbation at 24 h in HEPG2 (Carcinogenome)
